LJP008 HA1E 24H-methylstat-1.11
Homo sapiens, Enrichr library LINCS L1000 Chem Pert

Set type: genes differentially expressed after treatment with a drug or compound
Resource: https://clue.io/

Up-regulated or higher (44):
- SDC1 (syndecan 1)
- COQ8A (coenzyme Q8A)
- CALM3 (calmodulin 3)
- HSPA2 (heat shock protein family A (Hsp70) member 2)
- OSR2 (odd-skipped related transciption factor 2)
- ACD (ACD shelterin complex subunit and telomerase recruitment factor)
- ALDH2 (aldehyde dehydrogenase 2 family member)
- EFHD1 (EF-hand domain family member D1)
- CHST15 (carbohydrate sulfotransferase 15)
- TFRC (transferrin receptor)
- CDH11 (cadherin 11)
- DSP (desmoplakin)
- ROBO1 (roundabout guidance receptor 1)
- CPT1A (carnitine palmitoyltransferase 1A)
- TNS3 (tensin 3)
- PLIN2 (perilipin 2)
- MMP12 (matrix metallopeptidase 12)
- IL1R1 (interleukin 1 receptor type 1)
- RCBTB2 (RCC1 and BTB domain containing protein 2)
- OLFML2B (olfactomedin like 2B)
- NQO1 (NAD(P)H quinone dehydrogenase 1)
- CTBP2 (C-terminal binding protein 2)
- COL3A1 (collagen type III alpha 1 chain)
- IL7R (interleukin 7 receptor)
- LRRC15 (leucine rich repeat containing 15)
- SELENBP1 (selenium binding protein 1)
- TIMP3 (TIMP metallopeptidase inhibitor 3)
- COL5A1 (collagen type V alpha 1 chain)
- CCN5 (cellular communication network factor 5)
- ABCG2 (ATP binding cassette subfamily G member 2 (JR blood group))
- SULF1 (sulfatase 1)
- SORBS2 (sorbin and SH3 domain containing 2)
- S100A7 (S100 calcium binding protein A7)
- CTSK (cathepsin K)
- SLC12A2 (solute carrier family 12 member 2)
- COL11A1 (collagen type XI alpha 1 chain)
- ISLR (immunoglobulin superfamily containing leucine rich repeat)
- MMP11 (matrix metallopeptidase 11)
- SPON2 (spondin 2)
- COMP (cartilage oligomeric matrix protein)
- XIST (X inactive specific transcript)
- EMP2 (epithelial membrane protein 2)
- THY1 (Thy-1 cell surface antigen)
- MME (membrane metalloendopeptidase)

Down-regulated or lower (28):
SLC27A3, PNMA2, NEFL, NDUFB2, CYTL1, ANXA3, RPS4Y1, USP9Y, AK4, ARL6IP5, MOK, GNAS, CDH6, AQP1, RPS11, FOLR1, DDX3Y, GPX3, DCLK1, KRT17, KDM5D, CCND2, CRYAB, MXRA7, CD81,
RAD51C, TCN1, TMEM47
